CPC011 PC3 6H-rosiglitazone hydrochloride-10.0
Homo sapiens, Enrichr library LINCS L1000 Chem Pert

Set type: genes differentially expressed after treatment with a drug or compound
Resource: https://clue.io/

Up-regulated or higher (35):
ACTL7A, ALCAM, ANKRA2, APOA1, APOE, ARHGAP28, ASAP3, ATF1, COPE, CORO1A, CROCC, CTNNAL1, CUL3, DIPK2B, DNASE1L1, EXTL3, FKBP1A, FRMPD1, GNAS, GOLGA1, GPR22, GTSE1, HEMK1, HNRNPH3, HOMER2,
HSPG2, KCNA2, NFATC3, NOS3, PREPL, RPAIN, RXYLT1, SLC14A2, SMNDC1, TBXA2R

Down-regulated or lower (20):
EMCN TARBP1 EHMT1 CEP104 NFKBIA MTCL1 INKA2 BAX NPY ITIH4 MTF2 PHGDH TLCD3A SZRD1 AURKA GRB10 C1orf116 CLPP BMP7 GPRASP3
